# Striatum Protein Module pM11 (Greenyellow) PMID26900923

Organism: Mus musculus
Source: Enrichr library HDSigDB Mouse 2021
Set type: gene signatures collected for Huntington's disease research
Resource: https://www.hdinhd.org/

Genes (189):
Mbp, Cox5b, Caskin1, Pak2, Hspa8, Arhgap27, Srsf12, Tuba1b, Crat, Edil3, Ctcf, Sarnp, Ccs, Ugp2, Prdx3, Tab1, Cltc, Rexo2, Tuba1a, Sh3glb2, Syn1, Man2c1, Gnb2, Sirt5, Tbc1d25,
Ppm1b, Npy5r, Celf1, Reps1, Gapdhrt2, Nfx1, Ube2v2, Cttn, Ankrd34b, Dnph1, Hnmt, Tmsb4x, N4bp1, Mthfd1, Prodh, Efhd2, Ank3, Hdlbp, Dhrs4, Dpysl5, Phgdh, Zc2hc1a, Etfb, Eno1b, Sec14l2,
Lin7a, Khsrp, Fis1, Cbx1, Rpl19, Dpysl2, Necap1, Pkm, Nrip2, Myh10, Limch1, Stub1, Cstf1, Pdha1, Wdr5, Vill, Snx12, Nsfl1c, Ina, Txndc17, Fhl1, Bcat2, Gpd1l, Coro2a, Gpx1,
Tkt, Tpi1, Chchd7, Prdx5, Hmgb2, Naa30, Csl, Snu13, Pak3, Arhgap23, Atp1a1, Coro1a, Trim25, Scly, Prkcd, Nsf, Cox17, Ndufa2, Otud4, Cct5, Camsap3, Sptan1, Ppia, Pgam1, Hspa5,
Mog, Hcn4, Rpl18a, Uqcrc1, Khk, Megf8, Iqsec3, Mme, Tubb4b, Glul, Clasp1, Rps5, Hook2, Rps14, Prdx1, Suclg1, Snrpa1, Ndufaf2, Dock10, Ezr, Nefh, Tex2, Fam222b, Mthfsd, Aldh5a1,
Cnp, Gpsm2, Ldhb, Stk3, Arhgap21, Dlc1, Eif6, Gfm2, Mdh1, Hk1, Acot13, Mdh2, Cbs, Trim2, Ppil4, Asrgl1, Snap29, Oat, Tfam, Zfand6, Pcdh17, Fgd5, Thop1, Atp1a3, Gstp1,
Plp1, Snca, Eno2, Rac1, Msh6, Rps12, Gnao1, Aldoa, Ahcyl1, Bloc1s1, Etnppl, Pfn2, Sdcbp, Irgq, Gca, Actg1, Igsf8, Cacnb1, Ankrd13a, Serac1, Coa6, Nefl, Zfyve19, Ndufa7, Ndufv3,
Ndel1, Akr1a1, Nefm, Efnb3, Sun2, Macroh2a2, Plcl1, Ppfibp1, Itm2b, Aldoc, Slc44a1, Fxyd7, Uqcrc2, Olig1

Study: PMID:26900923
